Organism: Homo sapiens
Source: Enrichr library LINCS L1000 Chem Pert
Set type: genes differentially expressed after treatment with a drug or compound
Resource: https://clue.io/

Up-regulated or higher (39):
- SYDE1 (synapse defective Rho GTPase activating protein 1)
- HES1 (hes family bHLH transcription factor 1)
- CTSE (cathepsin E)
- DEFB1 (defensin beta 1)
- EPHX2 (epoxide hydrolase 2)
- ARPC2 (actin related protein 2/3 complex subunit 2)
- TBC1D1 (TBC1 domain family member 1)
- DNAI2 (dynein axonemal intermediate chain 2)
- GLRX2 (glutaredoxin 2)
- HOMER2 (homer scaffold protein 2)
- ALDOB (aldolase, fructose-bisphosphate B)
- ATP8B4 (ATPase phospholipid transporting 8B4 (putative))
- ATG12 (autophagy related 12)
- CYP2R1 (cytochrome P450 family 2 subfamily R member 1)
- KCNJ12 (potassium inwardly rectifying channel subfamily J member 12)
- IGHM (immunoglobulin heavy constant mu)
- KLF9 (KLF transcription factor 9)
- ARID4B (AT-rich interaction domain 4B)
- CAT (catalase)
- GYG2 (glycogenin 2)
- CDC16 (cell division cycle 16)
- FXYD3 (FXYD domain containing ion transport regulator 3)
- LHCGR (luteinizing hormone/choriogonadotropin receptor)
- ITGA2B (integrin subunit alpha 2b)
- CDK10 (cyclin dependent kinase 10)
- CHST3 (carbohydrate sulfotransferase 3)
- DUSP14 (dual specificity phosphatase 14)
- ECEL1 (endothelin converting enzyme like 1)
- RNF34 (ring finger protein 34)
- SPDL1 (spindle apparatus coiled-coil protein 1)
- INVS (inversin)
- DPF2 (double PHD fingers 2)
- CCL11 (C-C motif chemokine ligand 11)
- NUDT21 (nudix hydrolase 21)
- AMD1 (adenosylmethionine decarboxylase 1)
- IL22RA1 (interleukin 22 receptor subunit alpha 1)
- RAD50 (RAD50 double strand break repair protein)
- CA14 (carbonic anhydrase 14)
- ARHGEF2 (Rho/Rac guanine nucleotide exchange factor 2)

Down-regulated or lower (43):
- PROS1 (protein S)
- CEACAM5 (CEA cell adhesion molecule 5)
- HCG4B (HLA complex group 4B)
- HAB1
- CRB1 (crumbs cell polarity complex component 1)
- ZNF862 (zinc finger protein 862)
- C6orf62 (chromosome 6 open reading frame 62)
- STXBP1 (syntaxin binding protein 1)
- DYNC2LI1 (dynein cytoplasmic 2 light intermediate chain 1)
- CHRNG (cholinergic receptor nicotinic gamma subunit)
- ABHD2 (abhydrolase domain containing 2, acylglycerol lipase)
- ALDH4A1 (aldehyde dehydrogenase 4 family member A1)
- GRM1 (glutamate metabotropic receptor 1)
- SPTAN1 (spectrin alpha, non-erythrocytic 1)
- H2BC8 (H2B clustered histone 8)
- CCDC25 (coiled-coil domain containing 25)
- AKT1 (AKT serine/threonine kinase 1)
- CRHR1 (corticotropin releasing hormone receptor 1)
- ATP2A3 (ATPase sarcoplasmic/endoplasmic reticulum Ca2+ transporting 3)
- NOSIP (nitric oxide synthase interacting protein)
- ACSF2 (acyl-CoA synthetase family member 2)
- GPRASP3 (G protein-coupled receptor associated sorting protein family member 3)
- ADCY9 (adenylate cyclase 9)
- DTX2 (deltex E3 ubiquitin ligase 2)
- IKBKB (inhibitor of nuclear factor kappa B kinase subunit beta)
- FAM53C (family with sequence similarity 53 member C)
- APEX1 (apurinic/apyrimidinic endodeoxyribonuclease 1)
- KDM3A (lysine demethylase 3A)
- TFPI (tissue factor pathway inhibitor)
- NPAS2 (neuronal PAS domain protein 2)
- ECPAS (Ecm29 proteasome adaptor and scaffold)
- LRFN4 (leucine rich repeat and fibronectin type III domain containing 4)
- NMT1 (N-myristoyltransferase 1)
- INTS3 (integrator complex subunit 3)
- KIAA0319L (KIAA0319 like)
- PLEKHJ1 (pleckstrin homology domain containing J1)
- OR2W1 (olfactory receptor family 2 subfamily W member 1)
- IGFBP1 (insulin like growth factor binding protein 1)
- CRYZ (crystallin zeta)
- ASAP3 (ArfGAP with SH3 domain, ankyrin repeat and PH domain 3)
- KYAT3 (kynurenine aminotransferase 3)
- FNDC4 (fibronectin type III domain containing 4)
- CDKN2D (cyclin dependent kinase inhibitor 2D)

Gene list: CPC002 VCAP 24H-formoterol hemifumarate-10.0
